# PLD2

Organism: Homo sapiens
Source: Harmonizome dataset CM4AI KOLF21J CRISPRi Gene Perturbation Atlas
Set type: gene perturbation
Association: gene-gene perturbation associations by differential expression of gene A following perturbation of gene B
Measurement: gene expression by RNA-seq

phospholipase D2. The protein encoded by this gene catalyzes the hydrolysis of phosphatidylcholine to phosphatidic acid and choline. The activity of the encoded enzyme is enhanced by phosphatidylinositol 4,5-bisphosphate and ADP-ribosylation factor-1. This protein localizes to the peripheral membrane and may be involved in cytoskeletal organization, cell cycle control, transcriptional regulation, and/or regulated secretion. Two transcript variants encoding different isoforms have been found for this gene.[provided by RefSeq, Jul 2011] (NCBI Entrez Gene Database, 5338)

Increased expression (209):
MAP3K7CL, SLC39A5, NPPB, OR14A2, LRRC15, CSF3R, CLDN5, APOH, NTRK2, SPINK9, WFDC9, FAM163A, SOX18, C6orf163, POF1B, DNAJC22, PTH1R, UNC93A, ANGPTL6, SFTA2, PLAAT4, RP1, DUSP29, DAPL1, MFAP5,
WT1, TSGA13, SGPP2, OR10A2, SLC35G5, PLXDC2, SIRPB1, SCIN, SERPINE1, ASB17, NEUROD2, CSTL1, TCP11, ACVRL1, KCNE2, FSCN2, GUCY2F, S100A7, AVPR2, ADGB, NPIPA3, TRIM77, ALPK2, GPR26, CRYGN,
MUSK, SPACA5, CD300A, SLC10A6, POSTN, GGT6, MAGEA2, QRICH2, SLC35A5, OR13H1, KCND1, LY6H, OR52E4, MYL10, FCMR, WNT16, KLB, CEACAM8, KRT86, TCERG1L, MYH4, AVPR1A, CCDC9B, LORICRIN, ARMH2,
SPATA31G1, TIMD4, C7, VTN, SLC5A7, SLC6A4, PDE6C, SRMS, CFHR4, MS4A6E, NRN1, TAS2R3, IL36B, CLDN9, ERVFRD-1, FCER2, MEOX1, NPFF, CLDN22, C9, LY6L, MROH9, DCN, PALM3, ENDOU,
A3GALT2, P2RX6, NACA2, KRTAP21-2, CYP2D6, HSF4, TSPAN32, LRRC25, AGR2, MOBP, IBSP, NTN5, DMRT1, CCDC185, IL19, HOPX, THBD, MEFV, OAZ3, FGB, CLRN1, HHLA2, ITGB2, SLC17A8, CEBPE,
TF, DEFB135, MC5R, PLGLB2, NAT16, ITGAD, NPY2R, TMEM156, CCNO, SSX3, DRC7, EVI2A, KCTD4, BANF2, GOLGA8T, CFI, OR52I2, LAMP3, CNGB1, POTEE, MSMP, PLA2G2E, CPN2, LAMB4, CLEC7A,
CLEC18A, TMEM88, RHAG, FGF17, FGF10, RNF224, CCDC70, ABITRAM, CIP2A, FBXL20, TM4SF19, ASPG, SYTL5, CYS1, ZFAND1, CYB5R3, SLC7A6, TOMM70, DOCK11, CYB5R4, PRR13, USP7, TRUB2, ZBTB4, ADO,
MXD4, ABTB3, ACLY, LRRC8B, TRIM55, TMEM243, USP34, HEXB, ZNF90, GPAM, ARRB2, TEN1, ARHGAP6, TONSL, CWC22, PTPN12, HDAC1, CCDC28A, RTN1, COX17, PDS5A, MYBPC2, LRCH4, RGS10, DNMT3B,
PLAT, H4C6, MIDEAS, DNAH9, RGS17, MT1E, SLC20A1, SMG1, SIRT2

Decreased expression (94):
RIBC1, TTYH2, FLT4, FOXJ1, ZNF597, IRF4, CCDC178, SLC25A45, RDH5, TVP23B, P3H1, PLD2, ODAD4, JMJD8, DNAAF19, KLRK1, POTEF, UBE2U, PRDM16, ASB12, IL18R1, CHTF8, GPD1, KIF19, PKD1L1,
PGBDF, DCAF12L2, HORMAD2, SLC6A18, PCDHAC1, TMEM272, SLC38A3, STX11, ARL13A, BDKRB2, LMX1B, SOAT2, ANKS4B, TNFRSF25, ATP7A, SCN3B, SDF2, CERCAM, LEAP2, RHD, ATP1A2, ZFP42, TRUB1, SNRNP48, TNFAIP6,
TSPAN16, ZNF324B, TMEM230, S1PR1, YIPF2, ALK, RBM19, P4HA2, ZNF646, PFN2, ADGRD1, KLF4, STXBP5, RFX2, BPGM, MRPL21, AMOT, NBDY, PLAA, IKZF2, COPS6, ARHGEF6, NFASC, OMG, SERAC1,
TMEM143, SERPINI1, HDAC11, CDC40, KLK8, OVCH2, HS6ST1, LRPAP1, TFDP1, ZNF181, RRM2, RPS6KA3, KCNK1, RASGRF2, SRRM5, BCL2L2, RPL27, B4GALT2, FMR1
